Set: NG25_A-172
Species: Homo sapiens
Database: Harmonizome dataset Tahoe Therapeutics Tahoe 100M Perturbation Atlas
Description: NG25 perturbation in A-172 cell line (Tahoe Therapeutics)
Set type: drug perturbation
Association: gene-drug perturbation associations by differential expression of gene following drug perturbation
Measurement: gene expression by RNA-seq

Increased expression (100):
MT2A, SERPINE1, TPM3, AKAP12, PCBP2, APP, LDHA, MCL1, MYH9, SEPTIN9, CD44, CALR, NDRG1, FNDC3B, SOX9, NFE2L1, PALM2AKAP2, LOXL2, EEF2, CTNNA1, MSN, COL3A1, VIM, NPM1, ITGB1,
FLNB, PPP1R15A, EIF1, STC1, FLNA, B2M, POTEF, HDAC9, ADM, PPFIBP1, MYADM, HSP90B1, CALM1, DCBLD2, PKM, SCD, HNRNPH1, SPTBN1, ATP13A3, TNIP1, RPL23, PLEC, ARRDC3, HNRNPA2B1, EIF4G2,
TIMP2, RPL3, DDIT4, PHLDA1, UAP1, PTMA, SLC2A3, SMAD3, SON, EZR, ENO1, C1D, SQSTM1, SLC2A1, YBX1, ZMIZ1, HNRNPA1, ADAR, GPC6, TAC4, GPRC5A, APLP2, RPS18, DLGAP4, YWHAQ,
ANXA5, UBC, GARS1, HNRNPDL, KLF7, FTH1, HLA-A, PLAUR, LOC102724023, KLF6, PDIA6, HSP90AB1, PPP1R18, HIVEP2, NAP1L1, STAT1, STAT3, EGR1, MGAT5, RSRC2, ITGA3, FOSL1, MNT, SMG1, SET

Decreased expression (100):
IGFBP3, HSPA5, HSP90AA1, ADAMTS6, AHNAK, FN1, ABI3BP, LOX, GAPDH, COL8A1, CDH13, HSPB1, KCNQ5, TMSB10, SUCNR1, CACNA2D3, SEMA5A, IFIT3, DLG1, SAMD9, COL5A1, CENPF, TENM3, SORBS2, EGFR,
SLC39A11, CAVIN1, CANX, ZC3HAV1, DST, FSTL1, S100A10, CRIM1, RIGI, ZMYND8, P4HA2, TFPI, TRIO, LRRC17, HLA-B, LIMCH1, ARL6IP1, CDK6, CDC42EP3, IFIT2, PRSS23, THBS2, ANKIB1, DCLK2, MYOF,
COL5A2, ACTG1, AFF4, RAB1A, RBMS3, S100A4, HSPH1, TPT1, PDE4D, INSIG1, ZBTB20, IFI16, IL7R, TPM1, GFPT1, GBE1, MEIS2, PDIA3, SLC5A3, NAV1, FRMD4A, ABCA1, RPS24, FLT1, FNDC3A,
HS3ST3A1, TTC3, SLC8A1, MMP12, RPS6KA2, KRT81, MDM2, CYTH3, ANKUB1, SH3BP5, FTL, MBD5, MRPS6, ARPC2, NSD3, TNS3, SEC31A, CSTB, TAX1BP1, ARHGEF10, SAMD9L, PRELID2, RPTOR, BMPR2, KRT18
